DBR1
Homo sapiens, Harmonizome dataset CM4AI KOLF21J CRISPRi Gene Perturbation Atlas

debranching RNA lariats 1. The protein encoded by this gene is an RNA lariat debranching enzyme that hydrolyzes 2'-5' prime branched phosphodiester bonds. The encoded protein specifically targets the bonds at the branch point of excised lariat intron RNA, converting them to linear molecules that are then degraded. This protein may also be involved in retroviral replication. [provided by RefSeq, Nov 2011] (NCBI Entrez Gene Database, 51163)

Set type: gene perturbation
Association: gene-gene perturbation associations by differential expression of gene A following perturbation of gene B
Measurement: gene expression by RNA-seq

Increased expression (1000):
DNAJC11, RNF111, ABCC1, RAF1, ATP5MGL, PTK2, JARID2, KDM2B, PGS1, PARG, GATAD2B, MACF1, VSTM2B, SEMA6A, ZNF609, SLC49A3, ANKRD11, CLASP1, ZFAND3, PHIP, HNRNPM, CNOT2, WDFY1, PUM1, NLRP1,
LIN37, PKP4, FMNL2, CD96, DIS3L2, STK24, L1TD1, PDS5A, FLCN, UBR4, H2BC11, LARS2, TRIM71, ACACA, SLTM, B4GALT5, IKZF3, LRPPRC, RBPJ, UBTD2, TCF4, FBXO11, HMGB4, RAB27B, TMPPE,
IDI2, LRP5, UTS2R, CYP26B1, ADAM7, LRRIQ3, CSTA, CERS6, PREX1, APP, RSBN1, GULP1, RAP1GAP2, MAPK14, WBP2NL, VAC14, FAM9B, PRDM1, PRR22, BHMT2, MSI2, NUDT17, RGPD4, NLRP10, GADL1,
BRINP1, MRPL53, TCF7L2, P2RY8, WDR33, TRIM63, SIM2, ANKRD28, S100B, ATF7IP, GATA2, SH3BP4, CACHD1, YARS1, COP1, CIROZ, PPP4R3B, GLG1, WWC1, FOXK1, PALS2, COG5, TFB2M, PMM2, KANSL1,
FBXO28, GCNT2, MBTD1, PHC3, HNRNPC, PAWR, EFCAB14, ASAP1, CACNA1B, CCNJL, TAOK1, TYW1, KDM2A, NOL10, EHMT1, DHX37, SLC25A26, BCL11A, KIAA1549, ASCC3, RPS6KC1, CPNE8, RANGAP1, FANCA, FAM193A,
PIAS1, VKORC1L1, RAI14, HNRNPDL, NUP98, MRPS28, ARIH2, RAB7A, NFX1, EP300, ZMYM4, SND1, TRIM24, UBE2Q2, SHANK2, NAA50, KCMF1, ZNF592, UBE3C, TMEM161B, PARN, GTF2A1, CTIF, RBM33, DNAAF5,
TTC9, AGFG1, MED17, PPM1H, SETX, ZNF121, FOXK2, RASD2, CD2AP, PSPN, LARGE1, ACTN4, CKAP5, SNX13, HSPG2, NAT10, RFC1, MMS22L, LATS2, ARHGEF10, USP22, NUP93, FLNB, CAPRIN1, CHCHD3,
SDHB, TATDN1, KCTD10, PSMC2, CUL5, MYH10, RPTOR, CEP295, DNASE1, NYAP1, PANK2, RASSF3, EXOC2, UQCC1, APC, PPP6R3, XPO4, LARP4B, GDI2, PCCA, CHKA, MAGI1, CELF1, ABHD10, CDC27,
MED13, CRAMP1, TRAPPC8, ATP9B, ACSL3, CHCHD6, MMP16, SERPINF2, SF3B3, CMKLR1, ZBTB46, GREB1, SLC24A1, ADD2, CCDC88C, MTIF2, URB1, PPM1D, WASHC4, LDLR, TRAPPC12, PSMF1, ATF2, UBP1, PPFIA1,
AKAP10, UCK2, YAP1, NUDCD1, MAP4, CDYL, ARIH1, PUM2, CCSER2, TYW3, AMZ1, RRP12, GCN1, PRPSAP2, ACOXL, AMD1, EZR, MYO10, DCUN1D4, ZRANB1, UBE2W, TANC1, APTX, PTPN13, SLC17A6,
LMX1A, GBX1, ADAM18, OTP, FAIM2, IGIP, SLN, MSMP, RAPGEF6, NKX6-2, COL27A1, CISH, IBSP, CTSO, INCA1, EXT1, RAD54L, SPEF1, LRP6, HLA-DQA1, UTS2B, CFAP47, KLK6, THBD, DHH,
HELZ, SERPINA5, TMEM135, GABRR3, ALDH3B2, ALDH3B1, TNFRSF21, APOC4, TREH, CPA2, C11orf16, OAZ3, SCT, CAMK2B, DUOX2, NOX1, HSPA1L, CPSF4L, STK38L, PKHD1L1, CXCR2, CXCR6, KLHL1, TNF, EFCAB3,
TRAPPC10, AMIGO1, THADA, CH25H, TASP1, ACOX1, BLID, FRS2, OR1B1, PRSS57, CALML5, ACSM1, LPAR3, NUTM2G, EPX, PXT1, USP37, FGF16, TNFRSF10B, CEP170, NNMT, CDC25A, SLCO1C1, GABRG1, DNAJB6,
MST1R, ANGPTL3, SERPINC1, NLRP7, NEUROD2, MAP4K5, CD22, FGF4, BSDC1, RBM39, FAM9C, RNF39, C2orf78, SP9, MYO1G, TRPC5OS, BFSP2, OXT, LBX2, SPINK13, C1GALT1C1L, ZNF695, TBC1D22A, UVRAG, TMEM82,
F2, RLN3, ZNF324B, KIAA2012, SH3RF1, EIF4G3, TLK1, ZNF556, C3orf22, ANKS3, NCKAP1L, ADAMTSL2, CA9, FGFR2, THRSP, PTGFR, C11orf87, TNFAIP6, SLC9C2, GPR20, MFAP5, ASPA, SLC30A2, RSPO1, FNDC7,
SSMEM1, CEP295NL, HSD3B2, C6orf58, PAX7, WT1, EPB42, SLC25A45, ATXN2, PCDHGB3, TM4SF20, PNMA5, NCF1, UNC13B, UNC13C, CELA3A, OR1A1, PRSS41, UGT1A8, ENTHD1, DUXB, SLC26A4, FGD2, CARD18, CHADL,
ARID3B, LILRA6, NTRK1, NCBP2L, FPR1, RLBP1, TRIO, PCDHB14, SLC25A13, CLIP2, FAM178B, GRB2, CXCL16, OR11A1, IL6, OVOL3, C1QL4, PIWIL1, SPDYC, GOLPH3, PGLYRP2, ALG10B, BLNK, OR10AG1, SOAT2,
UGT2A1, MS4A3, C15orf62, UGT2B4, IMPG2, GPR37L1, RASD1, CEP85, SEPHS1, SLC2A7, SMLR1, DPP8, AHNAK2, RIC1, ACER1, PHF13, BRIX1, ZAR1, FAM13A, SELE, SQOR, QTRT2, TTLL13, EPOP, FAM240B,
H2AC6, PLAAT4, MINAR2, SPATA46, PHAF1, SPDYE9, CFAP206, NFILZ, MEIOSIN, LY6L, OOSP4B, H2BK1, PRRT1B, FAM240C, OR1R1, PHLPP2, TMEM131, SLC5A3, FOXJ3, XYLT1, MRTFA, ENAH, CBL, MYO9B, RALGAPB,
KIF2A, METTL16, DHX9, PRPSAP1, UBE2G1, LETM1, CTTN, SBF2, DMXL2, ZNF407, GTF2IRD1, FNDC3B, PIBF1, DGLUCY, SAP130, MAPK1, ATAD1, AXIN1, CABIN1, MFSD2B, SLC39A14, STAT3, SNRK, RBPMS, LRIG1,
ASH1L, CNOT6, PSMD14, BFAR, SMYD4, RPS6KA3, CRY1, ARHGAP42, EXOC4, RNF4, GLYR1, ARHGAP19, ATRN, KMT2A, ATPAF1, ZNF274, NUS1, CTTNBP2NL, RBM14, AKAP8L, TEAD1, ERC1, EIF3H, RSPH10B, PISD,
DPPA2, BBS12, FGFR1, ALDH4A1, PTPN14, SPG7, DOCK4, MYH9, DLG1, UBR5, PALD1, IP6K1, PGBD5, ANKRD13C, PSME4, CDH3, FYN, MAP2K1, ECPAS, BICD2, CNOT4, KIF1B, DYSF, PRIM1, CYSTM1,
ADGRV1, CDC42BPA, TBC1D15, PPP4R2, SMG1, XRN1, INO80, CSTF3, CDK17, LIPG, FRYL, ALG1, TRERF1, XPO6, ODR4, MLLT10, SHROOM2, DRC3, USP24, OSBPL6, ZC3H4, PDS5B, LRP4, PHF3, FHIP1A,
PLAA, ADNP, ARHGAP12, H3C1, AGO3, WASF2, MRRF, ERGIC1, SPATA13, CTNNA1, TAF4, MAP4K3, MAD1L1, CELF6, PHLPP1, BTN1A1, FTO, TRIP11, DENND1A, KMT2E, AMBRA1, CTPS2, ZNF462, DNM2, ZNF638,
CHD6, PLEKHO2, PTPN12, AP3D1, RELCH, SREBF2, KAT6B, ELOVL5, EIF4E2, IRS1, SPDYE5, WASL, R3HCC1L, CCAR1, CDS1, ROCK1, ANAPC1, GAPVD1, ARHGAP35, ZNF256, PAN3, ZNF613, ZNF107, ST3GAL2, ARMC8,
WARS1, KIF7, ATAD2B, ASTN2, NCOR1, ZGPAT, UBAC2, SENP5, TAF6L, GNA12, TNFRSF8, ELAVL3, DENND4C, SIRAL1, RABGAP1, HTT, PGAP1, CDK5RAP2, STIL, MAP3K14, PPP4R3A, PPME1, RAB3GAP1, NKIRAS2, DCAF7,
HIF1A, MID1, ANKHD1, RNF121, RAP1B, BTAF1, TCF12, NCAPD2, HM13, WDSUB1, ADGRL2, KIAA1217, UPF2, NUP153, GALNT2, SEMA6B, LIN9, CTDSPL2, RCL1, INPP5A, PRSS36, SRBD1, NUP88, WDR62, VEZT,
POU2F1, CDC45, METTL22, FBXW11, NCK1, DOT1L, STIM1, TESK2, SNX9, ZDHHC17, DMXL1, RIC8B, SELENOI, BUB1, ZFYVE27, RUFY1, POLE, SAFB, MAEA, HMG20A, COBL, TM9SF3, PRKRIP1, RAPGEF2, CAB39,
EIPR1, UBE2V2, RPRD1B, CIT, ZBTB5, CCDC12, CCDC91, AP1G1, GBF1, SACK1E, STK40, MAML1, SETD5, NOS1AP, GAN, NRF1, PDZD8, EML4, DROSHA, ZNF146, ZNF569, ZNF141, SCML2, AK4, TMEM231,
RLF, MICU2, NDFIP2, FBXO10, RHPN2, KAT6A, ETF1, NHSL3, LAMC3, WDR5, PAXBP1, ADAM9, PSMD12, KCNN1, ARHGEF9, USP32, RERE, SLC30A9, LPCAT1, VASP, FOXN3, ELL, SPTLC2, ARMH3, CXADR,
LATS1, SNRNP48, WTAP, CECR2, KLHL21, C9orf85, UST, SNX30, XXYLT1, JADE3, ANKIB1, TTC31, TTC27, AREL1, SUZ12, EIF2A, SLC9A7, PCID2, PRDM5, GTF2F2, NKD1, MRM2, SIPA1L3, LHFPL2, RBFOX2,
AFTPH, DDX10, CHAF1A, MFN1, SZRD1, ERCC6L2, CSTF2, FDX2, PSPC1, DDX20, NCOR2, USP13, TBC1D22B, TNKS, ACBD4, EMC2, CRIM1, DHX8, ZFP62, CKAP2L, ZNF670, MICU1, ASCC1, DHRS2, ABI1,
CEP68, OSBP, PTGFRN, SHROOM3, MTOR, BRD4, ITPK1, SLC4A5, RNF214, IARS1, LRRC41, TSKU, AP3B1, SIK3, AUNIP, HNRNPU, CGRRF1, HACD2, PCNX1, CUL4A, CHD2, SIPA1L2, VIRMA, ACVR1B, ELMO1,
POLR3B, GPBP1L1, LARP1, FBXO41, ZNF678, ZNF101, FNBP4, IRAK1BP1, PSMD1, GLI2, ZNF653, AFG2A, USP10, AGTPBP1, PRR12, DDX55, JMJD1C, CYP7A1, DOCK3, ZMYND8, CDK14, GORASP2, POLM, ARFGEF2, ELF2,
C2CD3, TRMT1, CRKL, NAA15, NSMCE3, TEAD4, PAFAH1B1, PTCD1, ADCY10, ULK4, LMTK2, ABCC5, RALGPS1, TFE3, FBXO42, EXTL3, ARID4A, SEC16A, PANX1, PER2, WWP1, ORC2, AACS, TONSL, CCDC71L,
ZNRF2, SERPINB9, DST, SMG5, RIOK1, AMOTL1, NAA60, TRIM2, ADAM10, VTA1, SLC66A2, ESRP1, USP15, POLK, TENT5B, KIF18A, ZNF273, FAF2, ARHGEF28, FNIP1, HNRNPD, IPO7, PTPN9, CDKAL1, SH3GL1,
CNNM2, GPATCH8, USP36, MDM2, USP48, MAPKAP1, EPB41, FAM13B, RREB1, PRDM2, WDR35, LAMB1, CLK1, ANKRD12, PLEKHG3, SCFD2, NECTIN2, HK2, ATL2, EIF3C, IPO11, KNTC1, ZNF165, MADD, IRF2,
EIF5B, IFT43, IREB2, RYBP, HUWE1, RAB8A, CRY2, SLC2A1, OTUD3, FAF1, SNX4, ZNF565, STYXL1, SSH2, GTF2H3, SLC16A3, RB1CC1, POU2F2, ZDHHC5, PLXND1, NR2C2, CNST, CENPT, FBXO38, SH2D3C,
TMX2, PDE5A, ILF3, TET2, SCN4B, RICTOR, SIL1, CSPP1, BTBD19, ZNF708, EMG1, ZC3HC1, TTI1, H2BC26, NELFA, PKDCC, LSM14A, DDX39A, AGPS, ZNF333, TRPM4, PSEN1, SENP8, RYR1, SCNN1A,
SSBP3, UNC13A, LSG1, KLHL18, SCAF8, DTL, ARHGEF7, BDP1, VPS53, NOMO3, PSMA6, UIMC1, ZZZ3, SOX13, CDC14A, TRIM41, GPBP1, RFX7, TSPAN33, DHX34, COX10, CCNT2, SHCBP1, LNP1, PAK4

Decreased expression (1000):
DAB1 RPLP1 CADM2 OCIAD2 HSPE1 GABARAP SNTG2 EIF1 TPM1 OTUD1 LINGO2 HINT1 EEF1A1 SUMO2 HSP90B1 ZNF589 NTM LSAMP FAU HSP90AA1 PCDH11X NGEF NALF1 UQCRH RPS28
ACTB DLGAP3 RGS6 CD24 ABCB4 CBX5 JAKMIP2 NAALADL2 EFCAB8 RHPN1 RANBP17 DBI PRDX6 GAPDH NME2 RPL10 COX8A RPL27 BEX3 UBE2M KDM8 OTUB2 STMN1 SPCS3 SFRP1
UBAP1L UQCR10 C19orf53 TPT1 SEMA3C ALDH1B1 ARL2 NEGR1 NDUFA13 TMSB10 ADAMTS1 NRXN1 RPL3 HSP90AB1 MIF MFGE8 RPS13 RPL31 MOAP1 CFL1 PPIB SNRPD2 OAT NAT2 SNRPD3
YBX3 PPIA KLK7 CD248 SLC6A12 FAM163A TNN IER5L TOMM5 KCTD8 TRAF3IP3 ZNF397 RDH16 CD36 NDUFB2 GALR3 ADH5 CCNE1 SHISA7 MEI1 CORT FRMD1 DUSP15 SERPINE2 PCDHB4
CYP2E1 CYP2A13 SCN2A SLC5A9 GJA9 PRB2 IVNS1ABP TRPA1 MAGIX MGAT4C ALX3 KY MCRIP1 IQCN TMEM238L AP2S1 CRABP1 CLTB GRIA1 CADM3 RFLNB POLE4 RPS4X HTR2C EIF4EBP1
TMEM191C RPL15 NQO2 TXNRD2 SMAD9 FAAP24 MGST1 KCTD19 SLC26A3 SMS RPL37A NDUFAF8 PNISR HSPD1 RTRAF ZIC5 SEMA5A LDHB EIF3I TUBA1B APOE RFC3 CNMD ANXA5 SHISA6
SERPINH1 GYG1 STAT2 ZNF518B ATP5MC3 ADARB2 IGSF8 ANKS1B UBL5 GPR176 FRA10AC1 ACTG1 SEC61G NPIPB4 RPS27L RGS5 FTL NDUFS5 PTMA LRRTM4 COX7C HMGN1 PDIA6 PLEKHJ1 NDUFB7
ZNF300 RPL12 WWOX SLC35F1 CTSV CHCHD7 GSTA4 NLGN1 HS6ST3 SRSF11 MXRA7 TMSB4X CTNNA2 RBFOX1 MZT2B HSPB1 STARD4 DUT TRPM3 SLC8A1 PRDX1 ST8SIA6 SPTSSA VCP MRPL27
PFDN5 RTN4R HMGN3 DNTTIP2 FBXO5 TUBB3 NFE2L1 ABCC4 PTTG1 RPS10 LRP11 UQCC2 POLR2K RUNX1 DESI2 KCND2 SLC25A6 RPS2 NSMCE4A ETFDH GNGT1 SNU13 H3-3A UQCC4 WSB1
NFIB TSHZ2 BNC2 ALG10 POU5F1 DNASE2 ATP5MG FTH1 ARL6IP5 PEBP1 CSRP2 MTUS2 KCNIP4 KIAA1328 TSEN15 CSRNP1 SPAG16 IGFBP2 FUT9 ZC3H12B ATP5F1B PCBP2 TMEM183A PBDC1 SLC25A21
AHCYL1 RNF180 RIPOR2 CLCC1 LRRC4C PURB COX7B PTMS PCSK1 CD200R1 SYPL2 RASGEF1C AOC3 MAF1 ROBO2 CLEC11A CISD2 MYL6 RPS18 SEMA5B CLIC1 RPL19 SRSF7 COL6A3 PLEKHO1
KANTR ZBTB20 RPS3A ACAT2 TMEM60 PFN2 NEK2 JUND SELENOW NEK10 ISOC2 RPL13 JAK1 GRAMD1C KIAA0825 TDRKH POPDC1 DDX17 RPL27A TOMM7 MFAP2 ARVCF FAR2 GINS3 FIGN
MRPS21 PKD2 SNORC DMKN MMP15 ATG9A HLCS DNAH11 SRSF5 SSRP1 CCT8 NXPH1 ERBB4 B3GALT5 MINDY1 SHISA5 EFCAB11 BEND3 COL1A2 TCP1 CNIH4 RPL36A TSC22D1 IFITM3 RPS12
ASPNAT SLC24A2 C15orf61 RPL39 RAB42 PPP1R17 SLC22A23 SNRNP25 SLC25A4 SEM1 PDIA4 RPL18A SGCD GTF3A DOC2B TAC4 IMPACT TNNC2 CDK2AP1 MARCKS LYPLA1 ATP1B3 NICOL1 POLR1D TUNAR
AEBP1 SKIC2 AHI1 CDT1 H4C3 FUT4 UTP23 CKB SH3BGRL3 CAVIN4 RPS27A SNTG1 CDC34 EEF1B2 ECHDC2 ST6GALNAC3 CALM1 RAN ENY2 SERF2 GSTP1 THYN1 CENPV DLL3 RORB
THRA COX6C MRPS6 CRABP2 RPS9 GATAD1 YWHAQ EMP2 PTGES3 DCLK1 DDX5 OGFOD2 RPL37 ANK3 GABBR2 GPR82 DUSP18 ANAPC11 GLDC RPL29 RPLP2 CASP6 SLC24A3 TMEM158 ITFG2
BBOX1 PIH1D1 EEF1D MOGS PSMA2 CBR4 RPL28 LARS1 AIG1 PPP1R14B TUBA1C FAM162A MRPS5 TRIAP1 AKAP17A RABL6 PCYT1A PPP2R2B COA5 INPP5F ACYP1 UBB ENTPD6 NACAD CAMK1D
PDE6G EAPP HMGA1 RPS17 HEBP1 NLGN4X ZNF770 FAAH2 TESMIN SPC25 TCEAL9 MGST3 THY1 S100A13 NREP ZMYM3 GSTO2 EIF1B CBX1 CRHR2 RPS16 ABHD14B NRTN KLHL4 SYT4
CMPK1 GHR FBRS RPS3 ITPR2 CYBRD1 UNC5D ZNRF1 PIGF PALM2AKAP2 ITGA6 CELSR3 CCND1 RRM2 ABCA5 GRIA4 FBXW10 H3-3B RBX1 RALYL COXFA4 GAS7 APELA SLC3A2 YBX1
RWDD3 TUBB2B CENPX BKGD KLHDC2 NRG3 IFITM2 PUSL1 COL25A1 PPDPF FURIN MDH1 MBD5 GOLGA8H PDE11A CYP2B6 ATXN7L2 CBLN1 FDXACB1 SIRPA SOD1 CLPSL2 TM4SF18 HRC DISP1
HMGN4 CEP78 ZCRB1 ATP5PD DNPH1 ACSBG1 TBXAS1 RHBDF1 EMC6 FKBP4 ALKBH7 DGAT1 ZDHHC19 PRXL2A NEIL3 RGL3 RAMAC PABPC1 DTD1 SNRPB2 AGMAT ADGRG6 CAV1 CDV3 SLC17A7
GAL SLC30A3 TM6SF2 GRM7 LAPTM4A GRID2 METTL9 OPCML EIF4G2 IMMT RPS14 LRRC7 H1-3 RBBP6 IMP3 LOC107985101 SLK VANGL2 VAT1 LPGAT1 TMED4 PHOSPHO2-KLHL23 UXT MANF GRPR
EYS SLC25A5 MVB12A FDFT1 UBQLN2 UBE2J1 PBX3 GRAMD2B CD99 SORBS3 DTNA RPS19 ZIC3 WIZ KLHL5 ALDH5A1 UBA52 NASP ATP5F1C FGF12 PSMB8 ZNF445 FN1 LDHA OPRD1
RPL7A MORN4 BEX5 RPS27 PSMA7 PAK3 LSM5 NYNRIN IDS PDIA3 LRRC26 YWHAH AQP4 PRAM1 TMEM86B WAS DPPA3 PCLO KCNAB1 TSPO EXOC3L1 FAM107A PELI3 LDB3 SH3KBP1
SRP14 DDAH2 HMGXB4 QPRT HMCN1 NPM2 MAML3 NANOGP8 CLPSL1 RAC2 STOML1 CHL1 P3H2 PRKN KCNG3 CHEK1 RPL10A ST6GALNAC5 ESD PNRC1 PCDHB16 PGRMC1 H2BC13 TRIM61 ITGB1
USP11 UQCRQ DNAAF2 COA3 PPP1CA ITM2B PLEKHG6 RASL10B CATSPERQ RPL39L ZNF718 RPS8 HSPA5 PLCXD1 TOB2 DBR1 RBFA ST8SIA1 GNB2 RPL41 RCN3 ATMIN PSIP1 NPM1 CTNNBIP1
H2AC20 DYNLL1 FABP5 RPL38 GRIK2 NME6 PTPRZ1 PFN1 PTER TXN MED19 S100A10 GLS ANKRD42 PEX2 PLD5 S100A11 APOBEC3D PSMB6 SLFNL1 PNN SYT7 CCDC24 LINC02983 SLC25A53
SBK1 DNAJC6 SLITRK4 RPL32 PCNA NUDT14 ISCA2 NEK3 ST6GAL2 KIFAP3 HLTF TNNI3 VDAC3 MTMR7 RANGRF TERF1 FAM184A BTBD3 MRPL41 H2AZ1 HMG20B DNLZ CRYM RPL21 LAMTOR1
CSRNP2 FAAP20 MAF JAZF1 TUG1 ADGRA3 SSB SLC25A3 LDB2 COL18A1 RORA LRP1B TIMM50 COX4I1 HMGB1 PSMC4 HLA-DRB1 ATP5F1A RPL30 PHACTR1 HELLS INPP5J STEAP2 PDZK1 TPI1
GRIP1 SMC2 ZFTA ABHD17A TENM3 TPM2 BCKDHB OSBPL1A TMED8 ERP29 ZNF385B GALNT13 RTKN2 MINDY4 MPP7 QSER1 FAM227B ZBED1 CIB1 SUCLG2 UACA FBL ZIM3 KCNQ5 SNRPE
TMEM258 CAMKMT EEF1A2 FSTL1 LARP1B C16orf95 FRMD5 DERL1 HMGN2 ATG16L2 TMEM168 SRRD GET1 SC5D GARS1 NDUFA11 NHERF1 DGKK TARS1 PDGFA ATP5MK ATP5F1E PRELID2 DIAPH2 STMP1
CTSL ZNF106 KDELR1 KCNA3 GNMT MIEF2 PCDHGB7 PLA2G10 FDPS NCF2 ACOT6 TBC1D9 ZNF226 ZIC2 CCNI PRRG3 CYB5A UBE2V1 RNF175 MEA1 IGSF10 PFN4 EPHA8 HLA-DOB C1orf122
SLC24A4 OTX1 MLF2 CCL5 RASA4B SPOCK1 OR2A5 SERTAD4 JHY ALDH1L2 HSBP1 LMBRD2 XKR6 NACA EIF3K NDUFB10 RPLP0 TENT5A PARP14 DENND10 TAGLN POU2AF3 SH3YL1 KCNMB2 ARPC3
UQCR11 FEN1 HAGH B4GALNT4 GNAS RPS6 PPP4R4 AS3MT ARPC5 TOP6BL FKBP6 SFXN4 GRTP1 F8A1 RAB3C NOP10 XBP1 ERC2 MRPS24 TENM2 MRPL9 RABGGTA MAML2 METTL1 CAPRIN2
NDUFV3 UFC1 PRSS8 PF4 CDK5 ADGRB3 MMP23B CLC CEBPD ECT2L SNRPN ZFP36L1 RACK1 PET100 EPB41L2 CDC25B TRIM65 CHGA NFIA COQ7 PDE8A RAC1 PUS7L TYMS ZNF283
PARP1 ZC3HAV1L CTSK PFKP KRT10 ANK2 HAX1 SMYD3 RPS23 TOP2B TRAF3 PRR36 SPA17 LRRIQ1 TMSB15A CMC4 ETHE1 SDCCAG8 RPL8 GLYATL2 RLIM PARK7 RND3 CRLS1 HMGCS1
ANXA2 DCAF12L2 PRSS53 PNMT ZNF536 CFAP221 EGFL6 INHBE CFAP52 CKMT1B UBE2C RPS29 PRMT1 PRKAG1 HDDC2 C21orf91 RPGRIP1 HMGB2 TFCP2L1 OLFM3 MARCHF10 MTRFR RPL9 TPM4 KDR
STEAP1B CKS2 MORF4L2 CHD9NB RPL7 MDH2 OMG RBM15B SUCLG1 AKR7A2 FUOM APOLTP SPON1 SRRM3 USP3 LRRC2 CDH4 CLDN3 PLIN5 TRMT6 UQCRB PRKRA SIPA1 SAAL1 PAM
CHIC1 HTR1F DOK6 SLC27A3 RBMS3 POGK COA6 MAGED2 SYNGR2 KCTD1 CIC SLC1A6 ID1 CCDC74A ZNF358 ARGLU1 HAPLN4 FAAH ECI1 CBS HEBP2 CCNC NBDY EFS BPHL
SPATA24 SLC35F6 MEF2C CHST14 MYL12B CDA MYBL1 YPEL1 PTPRD RPL11 HLA-B AGPAT5 NIPAL2 MCTP2 FGFBP3 TP53INP1 YIF1A LSM10 TMEM170B DGKB MYLK ZBTB12 CCDC191 MPG MBD4
